Organism: Mus musculus
Source: Enrichr library RNAseq Automatic GEO Signatures Mouse
Set type: genes differentially expressed between conditions of a GEO RNA-seq study

Up-regulated or higher (250):
1700030J22Rik, Acsl3, Actg1, Adora2b, Ahr, Ankrd33b, Por, Arl4c, Armc7, Arrdc3, Atmin, Atp5f1d, Atxn7l3, Azin1, B4galt5, Basp1, BC031181, Bcl2l11, Bend4, Blcap, Bop1, Btbd1, Btg1, Bzw2, C920009B18Rik,
Calm1, Calu, Cass4, Castor1, Ccdc134, Cd14, Cd300ld, Cd44, Cd80, Cdc42se1, Cdk11b, Cdkn1a, Cenpa, Cfap43, Chd7, Cmtm3, Cmtm4, Cnbp, Cox17, Crem, Csf2rb, Cstf1, Cxcl2, Cytip, Cyth1, D8Ertd738e,
Ddit4, Dennd4a, Dgat1, Dgke, Dhrs11, Dnajc9, Donson, Dusp5, Eeig2, Ehd1, Eif5b, Emd, Entpd7, Ets2, Fam107b, Fam110a, Fam117b, Fbxo31, Fem1c, Flna, Fos, Fosl2, Fzd1, G6pc3, Gab1,
Gan, Gcsh, Ggta1, Gja1, Gm14519, Gmppb, Got1, Gpalpp1, Gpn3, Gpr132, Gpr137b, Hax1, Hdac5, Heatr1, Hilpda, Homer1, Hspa9, Ifngr2, Il15, Impdh1, Ist1, Isy1, Itpkb, Itprid2, Jag2,
Kbtbd3, Kctd12, Kdm7a, Kpna1, Lactb, Lats2, Ldlr, Ldlrap1, Lmna, Lpin2, Lrp4, Lrrc59, Lrrc8b, Lrrc8d, Lrrfip1, Lyn, Mafb, Man1b1, Manf, Map2k3, Marcksl1, Mef2d, Mgat4a, Mims2, Mindy1,
Mrtfa, Mthfd2, Mtmr10, Mxi1, Naa10, Nab1, Ncf2, Neurl3, Niban2, Nod2, Nos3, Nuak2, Nudt4, Id3, Paf1, Parvb, Pde4b, Pde4d, Peds1, Picalm, Plaur, Plekhg2, Plekhg3, Pmpca, Pofut2,
Ppp2ca, Prdx2, Prkar2a, Prmt2ip, Prune1, Psat1, Psen2, Rab11fip1, Rab20, Rab6a, Rab8b, Rassf3, Rbm47, Rgcc, Rgs1, Rgs2, Rheb, Rhog, Rnf145, Rtl5, Samd4b, Samsn1, Sar1a, Sdhaf2, Sertad1,
Sertad3, Sesn2, Sgk1, Sh2b2, Slc15a3, Slc16a3, Slc25a28, Slc25a3, Slc25a30, Slc26a2, Slc2a1, Slc35e4, Slc36a4, Slc37a3, Slc3a2, Smad6, Smim3, Smox, Snapc1, Snx18, Snx20, Spred2, Spry2, Sra1, Srf,
Srgn, Srprb, Srxn1, St3gal5, Stk11, Stk17b, Stk40, Stx12, Suco, Taf11, Tank, Tctn3, Tgfb3, Tgm2, Thap12, Thap6, Thbs1, Tm6sf1, Tmc6, Tmem109, Tmem123, Tmem132a, Tmem50b, Tnfaip8, Tnfrsf1a,
Tnfsf14, Top1, Tpcn2, Tpm4, Tpst2, Trf, Trib1, Trim25, Tsc22d3, Tspan13, Ttpal, Tuba1a, Txnrd1, Uck2, Unc45a, Vamp4, Vegfa, Ywhah, Ywhaz, Zbtb21, Zfand2a, Zfp516, Zfp821, Zswim4

Down-regulated or lower (250):
GM42688, Cpeb4, Ccdc93, Fzd7, Tmem140, Klhl9, Rab40c, Rnf19a, Arid3b, Abcg1, Mta1, Rab9, Zfp710, Fnip1, 9930111J21Rik1, Ptger4, Cebpa, Arhgap9, Plekhm2, Sesn1, Foxj3, Apobec1, Socs6, Tfap4, Fgd3,
Pdgfb, Ccl4, Spata13, Tmem51, Natd1, Icam1, Gorasp1, Fzd5, Elf1, Calhm2, Gtf2h1, Trit1, Rubcnl, Adnp2, Ptpn21, Tmem87a, Flcn, C3ar1, Arl11, Ikzf1, Frat1, Cited2, Csnk1e, Irf8, Cdc42ep3,
Pip4p1, AI607873, Rnf144b, Nfkbiz, Adap2, Batf2, Gm45105, Gpr146, Nelfa, Armc5, Rpain, Dpcd, Psg16, Tspyl1, Sp3, Ticam1, Mtmr4, Abcd2, Zc3h12c, GM28048, C2cd5, H2-K2, Gm9821, Etfbkmt, Rbm7,
Nlrp10, Ints12, Etv3, Clec2i, Pdcd2, Pdlim2, Slc15a4, Tasl, Abtb1, Gpatch4, Cirsr, Stard5, Hlx, Atf7, Fahd1, Lcp2, Zfp592, Kcnj2, Commd9, Ier5, Nuak1, Ankrd55, Rhoh, Kbtbd7, Ranbp10,
Susd3, Zfp715, Zscan29, Slc25a25, Tnfaip8l2, Adrb2, Pias1, Irf4, Sh3tc1, Ap4m1, Ypel2, Patz1, Mfsd11, Wsb1, Ccdc6, Dym, Lin9, Rit1, Resf1, Acad12, Dvl2, Luc7l3, Calhm6, Icosl, Otud1,
Zbtb38, Angptl4, Dtx3l, Dusp7, Lpar5, Map3k8, Rad50, Rnf19b, Usp35, Snrpb2, Elf2, Paox, Otulinl, Dtx4, Dbp, Dyrk1b, Rasgef1b, Prpsap2, Cxcr4, Tnip1, 9930111J21Rik2, Sec14l1, Kif3c, Abhd15, Dcakd,
Zfp764, Trim21, C87436, Crlf3, Atf7ip, Atg14, Gadd45a, Irf1, Rusc2, Trim16, Themis2, Utp3, Ptafr, Engase, Rpusd4, Fkbp15, Rnf2, Otulin, Nod1, Fhl3, Dok1, P2ry1, Nhlrc1, Ado, Gna15,
Plekhm1, Kbtbd2, Spry3, Tcf12, Zc3h12d, Ccl3, Sat1, Gm13722, Pcyt1a, Klf6, Zeb2, Washc1, Frat2, Rap2b, Abl1, Tmem86a, Ppp1r21, Apobec3, Tab2, Samtor, Sh3gl1, Vps26c, Mob3c, Ptcd2, Zdhhc13,
Itpk1, Maf, Pik3cd, Rgs3, Gpr34, Zfp385a, P2ry6, Plekho1, Cln8, B3gnt2, Tbpl1, Tagap, D930048N14Rik, Osbpl11, Sgpp1, Cebpg, Dse, Kcnj10, S1pr2, Mylip, Mbp, Dclre1a, Rab11fip5, Cbfa2t3, Sack1f,
Ncoa3, N4bp3, Fam222a, Yae1d1, Bmf, Ccr2, Wdr3, Trim32, Stard8, Gm5431, Marchf1, Arhgef2, Zrsr2, Akap10, Tfeb, Nmd3, Egr2, Rhob, Ube2f, Gtf3c4, Cdr2, Thumpd2, Fbxw4, Tlr1, 2510009E07Rik

Gene set: Acute Effects Beta2-Adrenergic Macrophage GSE160640 1
Study: GSE160640
